# CPC018 A549 6H-doxorubicin-10.0

Organism: Homo sapiens
Source: Enrichr library LINCS L1000 Chem Pert
Set type: genes differentially expressed after treatment with a drug or compound
Resource: https://clue.io/

Up-regulated or higher (120):
ACOX1, ADCY9, AGER, AHCYL1, AHCYL2, AK2, ALPK1, ANK2, ANKRD26, APBA3, APOBEC3A, APOC4, ARHGAP11A, ASAP3, ASB4, ASGR2, ATF5, ATP6V0A1, ATXN2L, BABAM2, BCKDHB, BRCA1, BRCA2, C1D, C2orf68,
C6orf120, C6orf62, CD27, CD80, CDC14A, CDH6, CDK19, CDKN1B, CLASP2, CLCN4, COL4A3, CPSF7, CTAGE11P, DBP, DKFZP434A062, DLEC1, DNAJC6, DOCK6, DOCK9, DPT, ECPAS, EID1, ELK1, ELP4, EPS8,
FAM234B, FGFR3, FKBP1A, FRS2, GABRP, GALNT10, GJB3, GOLGA1, GRK5, HBS1L, HIC2, HLA-DRA, HNRNPA3, HNRNPL, HNRNPUL2, IGFBP1, IGSF3, INO80B, INPP5K, ITGB3, ITGB4, JUN, KAT7, KCNMA1, KHDRBS3,
KIAA0319L, KIF18B, KLC2, KLHL22, KLK13, KRT4, LIMCH1, LPCAT4, MAP4K5, MAU2, MRM1, MSX1, MTMR7, NOS2, NPAS2, NPBWR2, NPM1, NR2F6, NR4A3, OAT, OR10J1, PCK2, PHC1, PMP22, PMPCA,
PNLIPRP2, PRDX3, PRY, PTPRF, RADX, RARB, RETREG2, RFC5, ST3GAL6, TAF6, TCF12, TG, TGM2, TM4SF1, TM9SF1, TNK2, WASHC4, XIST, XK, ZNF329

Down-regulated or lower (120):
- ABCA5 (ATP binding cassette subfamily A member 5)
- ABCA6 (ATP binding cassette subfamily A member 6)
- ABCF1 (ATP binding cassette subfamily F member 1)
- ACAA1 (acetyl-CoA acyltransferase 1)
- ACTL8 (actin like 8)
- ADAM11 (ADAM metallopeptidase domain 11)
- ADCY2 (adenylate cyclase 2)
- ADH7 (alcohol dehydrogenase 7 (class IV), mu or sigma polypeptide)
- AGPAT4 (1-acylglycerol-3-phosphate O-acyltransferase 4)
- AMDHD2 (amidohydrolase domain containing 2)
- ANGPTL2 (angiopoietin like 2)
- ANKRD10 (ankyrin repeat domain 10)
- APAF1 (apoptotic peptidase activating factor 1)
- APLP2 (amyloid beta precursor like protein 2)
- AQP4 (aquaporin 4)
- ARHGAP25 (Rho GTPase activating protein 25)
- ARHGAP44 (Rho GTPase activating protein 44)
- ARID5B (AT-rich interaction domain 5B)
- ATP8B4 (ATPase phospholipid transporting 8B4 (putative))
- AURKA (aurora kinase A)
- B3GALT1 (beta-1,3-galactosyltransferase 1)
- BACH1 (BTB domain and CNC homolog 1)
- BCR (BCR activator of RhoGEF and GTPase)
- BNC2 (basonuclin zinc finger protein 2)
- BRF2 (BRF2 general transcription factor IIIB subunit)
- CA14 (carbonic anhydrase 14)
- CACNA1I (calcium voltage-gated channel subunit alpha1 I)
- CALU (calumenin)
- CARMIL1 (capping protein regulator and myosin 1 linker 1)
- CASP3 (caspase 3)
- CCR2 (C-C motif chemokine receptor 2)
- CDHR1 (cadherin related family member 1)
- CENPI (centromere protein I)
- CHD3 (chromodomain helicase DNA binding protein 3)
- CHIC2 (cysteine rich hydrophobic domain 2)
- CHRNA5 (cholinergic receptor nicotinic alpha 5 subunit)
- CLK4 (CDC like kinase 4)
- COL10A1 (collagen type X alpha 1 chain)
- COL9A2 (collagen type IX alpha 2 chain)
- COPS8 (COP9 signalosome subunit 8)
- CPNE3 (copine 3)
- CRBN (cereblon)
- CSRP1 (cysteine and glycine rich protein 1)
- CSTF2T (cleavage stimulation factor subunit 2 tau variant)
- CTRL (chymotrypsin like)
- CUL9 (cullin 9)
- CYFIP2 (cytoplasmic FMR1 interacting protein 2)
- CYLD (CYLD lysine 63 deubiquitinase)
- CYP3A43 (cytochrome P450 family 3 subfamily A member 43)
- DAXX (death domain associated protein)
- DEGS1 (delta 4-desaturase, sphingolipid 1)
- DENND1C (DENN domain containing 1C)
- DLAT (dihydrolipoamide S-acetyltransferase)
- DMAC2L (distal membrane arm assembly component 2 like)
- DNAL4 (dynein axonemal light chain 4)
- DPP3 (dipeptidyl peptidase 3)
- DSP (desmoplakin)
- DTNA (dystrobrevin alpha)
- ECD (ecdysoneless cell cycle regulator)
- EED (embryonic ectoderm development)
- EGFL6 (EGF like domain multiple 6)
- EGFR (epidermal growth factor receptor)
- ELAC1 (elaC ribonuclease Z 1)
- ELK4 (ETS transcription factor ELK4)
- ERAP1 (endoplasmic reticulum aminopeptidase 1)
- ESS2 (ess-2 spliceosome associated protein)
- FDFT1 (farnesyl-diphosphate farnesyltransferase 1)
- FGL2 (fibrinogen like 2)
- FKBP4 (FKBP prolyl isomerase 4)
- FLOT1 (flotillin 1)
- FTCD (formimidoyltransferase cyclodeaminase)
- GOLGA2 (golgin A2)
- GPR65 (G protein-coupled receptor 65)
- GTF3C5 (general transcription factor IIIC subunit 5)
- HAND2 (heart and neural crest derivatives expressed 2)
- HAVCR1 (hepatitis A virus cellular receptor 1)
- HDGFL3 (HDGF like 3)
- HEG1 (heart development protein with EGF like domains 1)
- HERC4 (HECT and RLD domain containing E3 ubiquitin protein ligase 4)
- HINT1 (histidine triad nucleotide binding protein 1)
- HOXA2 (homeobox A2)
- HROB (homologous recombination factor with OB-fold)
- HS3ST1 (heparan sulfate-glucosamine 3-sulfotransferase 1)
- HSF1 (heat shock transcription factor 1)
- ICAM1 (intercellular adhesion molecule 1)
- ITGB3BP (integrin subunit beta 3 binding protein)
- JADE2 (jade family PHD finger 2)
- JMJD6 (jumonji domain containing 6, arginine demethylase and lysine hydroxylase)
- JPT2 (Jupiter microtubule associated homolog 2)
- KIF14 (kinesin family member 14)
- KLHL21 (kelch like family member 21)
- LIPA (lipase A, lysosomal acid type)
- LPGAT1 (lysophosphatidylglycerol acyltransferase 1)
- MOK (MOK protein kinase)
- NPC1 (NPC intracellular cholesterol transporter 1)
- NRAS (NRAS proto-oncogene, GTPase)
- OSGIN1 (oxidative stress induced growth inhibitor 1)
- PLXNA1 (plexin A1)
- PPAT (phosphoribosyl pyrophosphate amidotransferase)
- PSMD2 (proteasome 26S subunit ubiquitin receptor, non-ATPase 2)
- PSPH (phosphoserine phosphatase)
- PTK2B (protein tyrosine kinase 2 beta)
- PTPN6 (protein tyrosine phosphatase non-receptor type 6)
- RAC2 (Rac family small GTPase 2)
- RECK (reversion inducing cysteine rich protein with kazal motifs)
- RGS10 (regulator of G protein signaling 10)
- RNASEH2A (ribonuclease H2 subunit A)
- RXYLT1 (ribitol xylosyltransferase 1)
- SESN1 (sestrin 1)
- SFN (stratifin)
- SGCB (sarcoglycan beta)
- SH3BP5 (SH3 domain binding protein 5)
- SLC19A4P (solute carrier family 19 member 4, pseudogene)
- SLC29A1 (solute carrier family 29 member 1 (Augustine blood group))
- SMNDC1 (survival motor neuron domain containing 1)
- SQOR (sulfide quinone oxidoreductase)
- STAT5B (signal transducer and activator of transcription 5B)
- TFDP1 (transcription factor Dp-1)
- TMCO1 (transmembrane and coiled-coil domains 1)
- USP14 (ubiquitin specific peptidase 14)
